BRD-A18328003_GDC-0980_MCF7_3_h_1.11_um
Homo sapiens, Harmonizome dataset LINCS L1000 CMAP Signatures of Differentially Expressed Genes for Small Molecules

Set type: small molecule perturbation
Association: gene-small molecule associations by differential expression of gene following small molecule perturbation
Measurement: gene expression by L1000 assay

Increased expression (71):
1060P11.3, ADGRG6, AMDHD2, ARG2, ARHGAP29, BST2, CCN1, CCNG2, CD55, CDK19, CDKN1B, CXCL14, CYFIP2, DEPP1, DNAJC12, EDNRB, ELOVL2, FABP7, FOXO3, FXYD2, FZD6, GDF15, GNS, H2BC8, H3-3B,
HBP1, HLA-B, HLA-DPA1, HLA-DRA, HLA-F, HLA-G, HMOX1, HOXC6, IGL, INPP4B, JCHAIN, KCNJ15, KDM3A, MAL, MGP, MSMB, MX1, MX2, MXI1, NAP1L1, NPY1R, NRIP1, PCM1, PDGFRL, PLD1,
POSTN, PROM1, RAPGEF5, SASH1, SERPINB3, SERPINB4, SLC1A4, SMPDL3A, SMYD3, SNCA, SNX10, SOX4, SPARC, TARBP1, TBX3, TCIM, TM4SF1, TUSC3, UGCG, WWTR1, XIST

Decreased expression (57):
- ADH5 (alcohol dehydrogenase 5 (class III), chi polypeptide)
- ADO (2-aminoethanethiol dioxygenase)
- ADRB2 (adrenoceptor beta 2)
- ANXA1 (annexin A1)
- AREG (amphiregulin)
- AUTS2 (activator of transcription and developmental regulator AUTS2)
- BCL11A (BCL11 transcription factor A)
- C14orf132 (chromosome 14 open reading frame 132)
- C6orf62 (chromosome 6 open reading frame 62)
- CCND1 (cyclin D1)
- CD24 (CD24 molecule)
- CDC20 (cell division cycle 20)
- CEACAM6 (CEA cell adhesion molecule 6)
- CKB (creatine kinase B)
- CRK (CRK proto-oncogene, adaptor protein)
- DBN1 (drebrin 1)
- DDX21 (DExD-box helicase 21)
- DKK3 (dickkopf Wnt signaling pathway inhibitor 3)
- DUSP2 (dual specificity phosphatase 2)
- EGR1 (early growth response 1)
- EIF1B (eukaryotic translation initiation factor 1B)
- EIF5 (eukaryotic translation initiation factor 5)
- EIF5A (eukaryotic translation initiation factor 5A)
- FEZ2 (fasciculation and elongation protein zeta 2)
- FSCN1 (fascin actin-bundling protein 1)
- G0S2 (G0/G1 switch 2)
- GAL (galanin and GMAP prepropeptide)
- GLUL (glutamate-ammonia ligase)
- GNAI1 (G protein subunit alpha i1)
- GPX1 (glutathione peroxidase 1)
- HSPA1A (heat shock protein family A (Hsp70) member 1A)
- HTRA1 (HtrA serine peptidase 1)
- ID1 (inhibitor of DNA binding 1)
- IFRD2 (interferon related developmental regulator 2)
- JMJD6 (jumonji domain containing 6, arginine demethylase and lysine hydroxylase)
- LPL (lipoprotein lipase)
- LTF (lactotransferrin)
- MARCKS (myristoylated alanine rich protein kinase C substrate)
- MAT2A (methionine adenosyltransferase 2A)
- MFAP5 (microfibril associated protein 5)
- MMP9 (matrix metallopeptidase 9)
- NIBAN1 (niban apoptosis regulator 1)
- ORM1 (orosomucoid 1)
- PEA15 (proliferation and apoptosis adaptor protein 15)
- PHLDA2 (pleckstrin homology like domain family A member 2)
- PSMD10 (proteasome 26S subunit, non-ATPase 10)
- PSMF1 (proteasome inhibitor subunit 1)
- RGCC (regulator of cell cycle)
- ROBO1 (roundabout guidance receptor 1)
- RRS1 (regulator of ribosome synthesis 1)
- S100A8 (S100 calcium binding protein A8)
- SCGB2A1 (secretoglobin family 2A member 1)
- SIRT3 (sirtuin 3)
- SLC39A8 (solute carrier family 39 member 8)
- SLC7A5 (solute carrier family 7 member 5)
- SLPI (secretory leukocyte peptidase inhibitor)
- STAT3 (signal transducer and activator of transcription 3)
